CRCGN017_MCF10A.TP53.M_24H:B23
Homo sapiens, Harmonizome dataset Carcinogenome Chemical Perturbation Carcinogenicity Signatures

4-aminodiphenyl 32.82 um perturbation at 24 h in MCF10A.TP53.M (Carcinogenome)

Set type: small molecule perturbation
Association: gene-small molecule perturbation associations by differential expression of gene following small molecule perturbation
Measurement: gene expression by L1000 assay

Increased expression (11):
AMDHD2, MAPKAPK5, E2F2, MAMLD1, C2CD2, DENND2D, PLEKHJ1, CNRIP1, APBB2, COMP, MELK

Decreased expression (9):
HMG20B, KIF14, TLK2, PPP2R5E, HSPA8, TXNDC9, TKT, FZD10, TUBA4A
